Organism: Homo sapiens
Source: Enrichr library Aging Perturbations from GEO
Set type: genes differentially expressed between older and younger samples
Resource: http://www.ncbi.nlm.nih.gov/geo/

Up-regulated or higher (241):
ACTA2, ALG6, ANTXR2, AP1G2, APOBEC3B, ARHGEF35, ARL2BP, ATP1A1-AS1, ATP5MK, ATXN7L3, BTBD6, CACNB3, CADM1, CALCOCO1, CAMK2N1, CANX, CAPNS1, CARD8, CBLB, CBR3, CCDC92, CDC25B, CDK2AP1, CDK2AP2, CENATAC,
CEP68, CETN2, CHD9, CHRAC1, CLDND1, CLIC5, CNOT6, COMTD1, CPNE3, CRACDL, CRELD2, CRIP2, CRYZ, CTNNAL1, CTXN1, CYB5R1, CYSLTR1, DCAKD, DGKQ, DMAC1, DNLZ, DOCK9, DPYSL4, DYNC2I1, DYNLT3,
ECHS1, ELAPOR1, ELAVL1, EMP1, ENO2, EPHB6, ETFRF1, FAM43A, FASN, FDFT1, FHIP1B, FHIT, FLII, FLNA, FLOT1, FN3KRP, GALT, GDF10, GFI1, GIMAP4, GJB1, GNLY, GSTM3, GTF2H4, HAGH,
HECTD4, HNRNPDL, HOXB2, HPCAL4, HSP90B1, HSPA5, IDNK, IFT74, IL1B, INPP5E, IPO8, ITGA2, ITGB7, KISS1R, KLHL42, KTN1, LAG3, LDLR, LDLRAP1, LDOC1, LIAT1, LINC00339, LINC00921, LMF2, LOC283070,
LRP10, LRRC42, LYRM4, LZTFL1, LZTR1, MAN1B1, MAN2C1, MDC1, MEGF6, MFHAS1, MFSD6, MGST3, MIR21, MLLT11, MPZL3, MRPS6, MYB, MYCBP2, MYO1D, MYO9A, NELL2, NMRAL1, NPIPA1, NRBP2, NUDT14,
NUP205, OPTN, PABIR2, PCSK1N, PDCD5, PGM2L1, PHLPP2, PIGQ, PJA2, PKM, PLOD3, PLP2, PLXNA3, PMM1, PNMA1, PNMA3, POMGNT1, PPA1, PPP1R14B, PPP1R16A, PPP2R5B, PRDM8, PRDX4, PRDX6, PRKCA,
PRSS53, PTGR3, RAB3GAP2, RAB9B, RABAC1, RALA, RASSF7, REEP5, RGMB, RGPD1, RGPD2, RHOA, RHOB, RNF24, RPL14, RRAS, RTL6, S1PR4, SAMM50, SCARNA9, SCD, SCOC, SDHAP2, SESN3, SLC23A3,
SLC25A1, SLC35D2, SLC38A2, SLC75A1, SMARCE1, SMIM19, SND1, SNHG5, SNHG8, SNORA25, SNORA61, SNORD89, SNX25, SOWAHC, SPINT2, SPTAN1, STAT6, STK25, STK36, STX2, SUN1, TCEAL2, THBS1, THEM4, TIMELESS,
TMEM141, TMEM237, TMEM35B, TMEM44, TMEM50B, TMOD2, TOP3B, TPP1, TRAK2, TRMT13, TRPC1, TSHZ2, TTC14, TTC31, TTTY12, UBE2E2, UBQLN4, UCP2, USO1, VIM, VPS28, VPS35, VTRNA1-1, WARS2, WASHC3,
WDR13, WDR19, WDR6, YBEY, YWHAH, ZBTB9, ZDHHC16, ZFP90, ZNF248, ZNF512, ZNF524, ZNF540, ZNF621, ZNF683, ZNF83, ZNF91

Down-regulated or lower (359):
ABCA1, ADAM19, AHR, AHSP, AIF1, AKR1D1, ALDH2, ALPP, ANKRD37, ANXA5, AOC4P, AQP9, ARG2, ARIH1, ATF5, ATP2B1-AS1, ATP6V0B, ATP6V0D1, AVPI1, BAG3, BASP1, BATF, BCAT1, BCL11A, BCL3,
BLZF1, BMS1P1, BOLA2B, BRSK1, BTK, BTLA, C3AR1, C5AR1, CCBE1, CCL20, CCL22, CCL8, CCNH, CCR1, CCZ1B, CD300C, CD68, CD69, CD83, CDKN1A, CEBPD, CFAP20, CFAP210, CFAP74, CGAS,
CHIC2, CHMP1B, CHST15, CHST2, CHST7, CHURC1, CIRBP, CKS2, CLEC12A, CLEC4A, CMKLR2, COQ2, CPEB2-DT, CPVL, CREG1, CRISPLD2, CSF1R, CSF2RA, CSF3R, CSRNP1, CST3, CTSH, CTSZ, CUEDC1, CXCL10,
CXXC5, CYBB, CYGB, CYP27A1, DAB2, DAGLB, DCUN1D3, DDIT4, DEDD2, DHFR, DMC1, DNAAF1, DNAJA1, DNAJA4, DNAJB1, DNAJB6, DOK2, DUSP1, DUSP14, DUSP19, DUSP2, DUSP5, EGR1, EID2B, EIF2AK4,
ELL2, EMC8, EMILIN2, EPHX4, ERF, EVI5, FAM53C, FBXL20, FCER1A, FCER1G, FCGRT, FCN1, FEM1A, FEV, FGL2, FGR, FKBP14, FKBP4, FLNB, FOLR3, FOS, FOSB, FPR1, FSCN1, GADD45B,
GADD45G, GLA, GNA15, GOLGA6L6, GOLGB1, GPATCH3, GPKOW, GPR84, GRN, GSDME, GTPBP4, HACD4, HAUS2, HAVCR2, HBA1, HBA2, HBB, HCK, HES4, HLA-A, HLA-DMB, HLA-DPA1, HLA-DRA, HLA-DRB5, HLA-DRB6,
HMOX1, HSD17B7, HSP90AA1, HSP90AB1, HSPA1A, HSPA1B, HSPA6, HSPA7, HSPB1, HSPE1, HSPH1, ICAM1, ICOS, ID2, IER5, IFI30, IGSF6, IL10, IL13RA1, IL18, IRAK2, IRAK3, IRF1, IRF8, ISG15,
ITCH-IT1, ITGB2, ITPK1-AS1, JUN, JUNB, KLRB1, KRT72, KRT73, KRTAP11-1, KYNU, LEP, LHFPL2, LILRA2, LILRB1, LILRB3, LINC01018, LMNA, LMOD3, LOC100128288, LOC100134868, LOC644936, LOC728989, LOC729603, LRRC37BP1, LTBR,
LY86, LYZ, MAFB, MANBA, MAPRE2, MCMDC2, MED26, MEF2D, MKNK2, MMP9, MPP1, MRPL18, MS4A7, MSC, MSTO2P, MT2A, MTMR11, MYADM, MYLIP, MYOM2, NAPSB, NFKB1, NFKBIE, NINJ1, NLRP3,
NLRP8, NOCT, NOD2, NR4A2, NRIP3, NUBPL, OLIG1, OLIG2, PDE7B, PECAM1, PER1, PID1, PIK3AP1, PLA2G7, PLCG2, PLEK, PLEKHF1, PLIN2, PLIN5, PLXND1, PNPT1, PPP1R15A, PTAFR, PTGER2, PTGER4,
QRFPR, RAB31, RAB32, RAI14, RAMP2-AS1, REL, RELB, RGS1, RGS2, RHOH, RIPK2, RNA5S9, RNASE6, RNF125, RNF138, RNF144B, RNU1-1, RNU1-28P, RNU1-3, RNVU1-18, RNVU1-7, RP9, RPL7L1, RPPH1, S100A4,
SASH1, SBDS, SBDSP1, SEMA4A, SERPINE2, SERTAD1, SGK1, SH3TC1, SIGLEC10, SIGLEC14, SIK3, SIRPA, SLC15A3, SLC16A3, SLC31A2, SLC71A3P, SNHG17, SNORD139, SNORD25, SNORD3A, SNORD3C, SNORD3D, SOCS3, SOX4, SPI1,
SPINK1, SRGN, ST6GALNAC1, SWAP70, SYAP1, SYK, TARP, TBC1D5, TBXAS1, TENT4B, TFRC, TGFBI, TGIF2, TIMM10, TIMP2, TLR8, TMEM106A, TMEM156, TMEM267, TMEM273, TMEM51, TNFAIP3, TNFRSF10D, TNFRSF4, TNFRSF9,
TNFSF8, TRA2A, TRA2B, TRIB1, TSC22D2, TSPAN33, TSSC4, TTYH3, TUBA4A, TUBB2A, TXN, TYROBP, UBB, USP36, USP49, VPS37B, VSIR, XTBD1, ZC3H12A, ZC3H12C, ZC3HAV1, ZEB2, ZFAND2A, ZHX2, ZMIZ1,
ZNF165, ZNF223, ZNF394, ZNF486, ZNF652, ZNF738, ZNF804A, ZNF821, ZRANB1

Gene set: Human CD4+Tlymphocytes 25 years vs 64 years GSE62374 aging:130
Study: GSE62374
